# CPC009 A549 24H-BRD-K73567619-10.0

Organism: Homo sapiens
Source: Enrichr library LINCS L1000 Chem Pert
Set type: genes differentially expressed after treatment with a drug or compound
Resource: https://clue.io/

Up-regulated or higher (53):
ACTL7A, ADAMTS8, ADRA1A, AMDHD2, ARF6, ARHGEF4, ATP6V0A4, BNIP3, CACNA2D1, CD8B, CDC14B, CETN3, CLCNKB, CLU, CNGB1, COL10A1, COLEC12, CYP2A7P1, CYP3A43, DPYSL4, EML3, GAS2, GNG5, GNL3L, GOSR1,
GPSM3, HESX1, IFT81, IL16, IMPG1, KIF14, KIRREL1, KRT31, LAX1, NABP1, NCKAP1, NOLC1, NRIP3, OR10J1, OR7C1, PAH, POLR2I, PPIA, RBM23, RPAIN, SH3BP5, SNX11, TDRD3, USP6NL, VCL,
VIPAS39, XBP1, ZNF253

Down-regulated or lower (110):
AAK1 ABCC6 ACO2 ADAM28 ADGRB1 ADM ADSL AGK AGPAT1 ALDH6A1 ANK1 ARTN ATG9A ATP2C1 ATP6V0E1 B9D2 BABAM2 BAHCC1 BAHD1 BCAN BCKDK BCL10 BLCAP BZW1 C2
C6orf47 CALM1 CASP2 CASP3 CAV1 CCHCR1 CD300A CD47 CDC14A CEACAM1 CERS6 CLIP1 CMAHP COPZ2 CORO1A CPNE6 CREB3L1 CSTF1 CYB561 CYP2C9 CYP2R1 DARS1 DIP2A DLGAP1 DNAJC6
DNTTIP2 DUSP4 DYNLL1 EDDM3B EFCAB11 EIF4B ELL2 EPAS1 EPM2A EPS8 ERG EXT1 F7 FCAR FEZ2 FST FSTL3 FTSJ1 GALNT1 GHITM GNPDA1 GP2 GYG2 GYPA HLTF
HNRNPH2 HS2ST1 KIF2A KIF2C LAMA3 LIN7A MAMLD1 MIF MISP MTCL1 NPBWR2 NPRL2 NR2F6 NUP188 PGRMC1 PLEKHH3 PLEKHJ1 PMP22 PMPCA PSME2 PTGDR RARB RBM15B RXYLT1 SATB1
SLC2A6 ST3GAL6 STX16 STX1A TMEM109 TOP2A ZNF586 ZNF821 ZNF83 ZNHIT2
